BRD-K37687095_AZD-8330_HS578T_3_h_0.37_um
Homo sapiens, Harmonizome dataset LINCS L1000 CMAP Signatures of Differentially Expressed Genes for Small Molecules

Set type: small molecule perturbation
Association: gene-small molecule associations by differential expression of gene following small molecule perturbation
Measurement: gene expression by L1000 assay

Increased expression (36):
BGN, GPR137B, GNAI1, ITM2A, WFDC1, IGKC, CPE, SOX4, TYROBP, CCND2, ID2, MAOB, STXBP2, GADD45B, CYP51A1, SLC39A8, NIBAN1, LYZ, MT1M, SPINK2, RHOBTB3, CRISPLD2, PDZK1, SLC6A8, CXCR4,
GATM, SLC37A4, SCD, RGS1, APOE, GLUL, ADAM12, PVALB, 1060P11.3, RARRES2, FGFR3

Decreased expression (38):
CHIC2, EFEMP1, PHLDA1, PBX3, CEP170, STC1, FGF13, EMP1, JUN, CCND1, BOP1, PTX3, PRKCH, SFRP1, PEG10, DKK1, NPY, SVIL, TM4SF1, COL4A5, TGFBR2, PLPP2, FOSL1, DUSP6, STX1A,
IGHM, SPRY4, TLR4, LRIG1, NQO1, MMD, F2RL1, EFNB2, MYC, EREG, HMGA2, SPRY2, TCL1A
